Organism: Homo sapiens
Source: Harmonizome dataset PerturbAtlas Signatures of Differentially Expressed Genes for Gene Perturbations
Set type: gene perturbation
Association: gene-gene perturbation associations by differential expression of gene A following perturbation of gene B
Measurement: gene expression by RNA-seq

Increased expression (18):
FLNA, PCSK7, FN1, UQCC6, CALR, IFNLR1, ITGB1BP1, CBR4, PMEPA1, LDLRAD2, COL4A2, MRNIP, ATP6V1C2, TCP1, PLEC, MYH9, SLC19A1, INTS8

Decreased expression (24):
- PHKG1 (phosphorylase kinase catalytic subunit gamma 1)
- NDRG1 (N-myc downstream regulated 1)
- LRRC75A (leucine rich repeat containing 75A)
- CASP14 (caspase 14)
- ELP2 (elongator acetyltransferase complex subunit 2)
- C12orf60 (chromosome 12 open reading frame 60)
- SERPINB11 (serpin family B member 11)
- ACSBG1 (acyl-CoA synthetase bubblegum family member 1)
- CEBPB (CCAAT enhancer binding protein beta)
- ERAP1 (endoplasmic reticulum aminopeptidase 1)
- GNAQ (G protein subunit alpha q)
- ARHGEF39 (Rho guanine nucleotide exchange factor 39)
- DSE (dermatan sulfate epimerase)
- PROB1 (proline rich basic protein 1)
- SZT2 (SZT2 subunit of KICSTOR complex)
- CTSD (cathepsin D)
- ABI2 (abl interactor 2)
- NME7 (NME/NM23 family member 7)
- SYT11 (synaptotagmin 11)
- POLR3H (RNA polymerase III subunit H)
- MSLN (mesothelin)
- PABPC1 (poly(A) binding protein cytoplasmic 1)
- TUBB6 (tubulin beta 6 class V)
- MFSD11 (major facilitator superfamily domain containing 11)

Set: Perturb_2745_KD_EMP2_SRP215373
KD perturbation targeting EMP2 in breast cancer cell SUM149PT cell (Study accession: SRP215373) (PerturbAtlas)
